Organism: Homo sapiens
Source: Enrichr library LINCS L1000 Chem Pert
Set type: genes differentially expressed after treatment with a drug or compound
Resource: https://clue.io/

Up-regulated or higher (8):
ATP8A1 CEP76 CLOCK ELOC FLJ42627 GRN NRF1 PCM1

Down-regulated or lower (14):
ATF1, ATP9A, BCAT2, C3, CENPC, DDR2, DICER1, HNRNPH3, HSPH1, IGF2R, IGFALS, LYRM1, NRG1, OGT

Gene list: CPC003 PC3 24H-flunisolide-10.0
